Organism: Homo sapiens
Source: CM4AI KOLF21J CRISPRi Gene Perturbation Atlas, Harmonizome

Up-regulated genes (233):
C1QL2, PCDHGA2, PSG9, PRSS36, PCDH12, TRPM5, CRIP2, ELAVL4, TUBA4B, OR10G3, GOLGA8M, TICAM1, LGI1, C19orf67, PLCB4, DCAF12L2, MMADHC, GPR4, KLF1, TGM1, EPB41L4B, APOL3, UAP1, CAMP, CIROP,
PIGH, KCNK9, OR2A5, CELA1, DPRX, BCL2L15, FGFBP1, NFILZ, S100P, MMP1, CBLN2, PHACTR4, PITX2, PDLIM5, LRRC58, FAM177B, TSGA13, OR2J3, OR8A1, OR52I2, FAM9B, SFTPD, HLA-DPA1, SAMD5, DEFB108B,
INCA1, AGAP3, CCDC116, ASAH2, FCGR1A, PRSS41, MUC19, ITGA2, DARS2, WDR75, COPZ2, HKDC1, H3C3, LAT, SP3, VSX1, TPBG, CD300A, ENTPD2, KMO, CALCOCO1, CCDC166, EPO, PRR18, C8orf48,
TPH1, NPIPA8, GYPE, RTP3, SCG2, AMER2, SUSD3, USH1G, EDN3, AOX1, RFPL3, FLYWCH1, TXNDC8, KCNA7, PRG4, C1orf162, STXBP5, MECR, LTK, ZNF503, CTHRC1, PCDHB13, CSDE1, B3GNT3, GPR35,
RELL2, TMPRSS11E, KDM5C, ACKR3, PLVAP, ANKRD65, SLC7A9, TCP1, SCN2B, GBP2, FAM163A, TMEM191B, PLEKHG2, PRR15L, C2orf66, LCN12, CD6, IL12RB1, PTPN22, IRF4, PCDHB6, SKOR1, DUXB, CEP295NL, PGLYRP2,
HTR5A, SFTPB, GALNT2, SRRT, TYR, CORO6, BDKRB2, FAM229A, RBMXL2, PSG3, KCNK3, FIGN, JMY, SLC36A3, BPIFC, ALDH8A1, C6orf118, NIPAL4, PPP1R14C, IL13RA2, KLK4, S100G, KCNK7, NT5DC4, CISH,
CXCL13, CRYGA, CSF1R, TAGLN2, JPH1, GP1BB, PASD1, GBX2, LMX1B, WNT16, FMOD, C11orf96, RPL17, APOH, SLCO2B1, PCDHGA11, SPRR1B, PLEKHG6, VTCN1, GARIN1B, FOXG1, WDR4, MLF2, STMND1, SCN10A,
LGALS12, COLEC10, RTEL1, CTDP1, SMPX, TRAK1, IST1, ALAS2, ATP2B3, DNAJC28, NMBR, VMO1, PATE4, PKD2L1, AGAP2, SLC15A5, SPAG4, PLA2G2C, DRD2, OTP, KLRK1, ASB12, MGAM2, TSHZ1, ERAP2,
PIK3R6, PTK6, CEACAM16, S100A4, ADAM23, FGL1, C3orf22, GPR75, ST13, LPP, C9, SHISA3, CARS2, CIMAP1B, CELA2A, RGS4, RHOJ, RAMAC, SLC39A5, ELF4, ASB10, DCPH1, FRMD4B, OR2T8, FAM228A,
ASB14, GAB3, SH2D1B, CNGB1, ZW10, NOD1, PXDC1, PLA2G12A

Silenced gene: TAF9B
